Organism: Homo sapiens
Source: Harmonizome dataset LINCS L1000 CMAP Signatures of Differentially Expressed Genes for Small Molecules
Set type: small molecule perturbation
Association: gene-small molecule associations by differential expression of gene following small molecule perturbation
Measurement: gene expression by L1000 assay

Increased expression (119):
1060P11.3, ADO, ADRB2, AEN, AQP9, ATF3, BCL2A1, BRD2, BTG2, C5AR1, CCL18, CCL2, CCL20, CCL4, CCN1, CCNL1, CD55, CD83, CDKN1A, CHI3L1, CHI3L2, CLU, CXCL1, CXCL2, CXCL3,
CXCL8, DDB2, DDIT3, DDIT4, DDX3Y, DHRS2, DNAJB2, DUSP1, DUSP14, DYRK3, EGR1, EGR2, EGR3, EPHA2, F3, FABP4, FAS, FDXR, FHL2, FOS, FOSB, GADD45A, GCH1, GDF15, GEM,
HBB, HBEGF, HES1, HMGCS1, HSD11B1, HSPA2, HSPA6, ICAM1, IER2, IER3, IER5, IGFBP2, IL1RN, IL6, IRF1, JUN, JUNB, KLF10, KLF4, LGR5, LIF, MAFF, MAP2K3, MAP3K8, MCL1,
MICALL1, MYC, NFKBIA, NR4A3, NUP58, NUPR1, PDGFA, PLK3, PMAIP1, PPIF, PPP1R15A, PRPF39, PTGS2, PTX3, RELB, RGS2, RHOB, RRAD, RRP12, RSL1D1, SAMD4A, SAT1, SDC4, SESN1, SFN,
SOD2, SOX9, SQSTM1, SRSF7, TCIM, TIPARP, TNFAIP3, TNFRSF10B, TOB1, TP53, TRIAP1, TRIM22, TUFT1, TXNL4B, VCAM1, VCPKMT, ZC3H12A, ZFP36, ZMAT3

Decreased expression (44):
- AKR1C3 (aldo-keto reductase family 1 member C3)
- ASPM (assembly factor for spindle microtubules)
- AURKA (aurora kinase A)
- AUTS2 (activator of transcription and developmental regulator AUTS2)
- AXL (AXL receptor tyrosine kinase)
- BUB1 (BUB1 mitotic checkpoint serine/threonine kinase)
- CCND1 (cyclin D1)
- CCNF (cyclin F)
- CDCA3 (cell division cycle associated 3)
- CENPA (centromere protein A)
- CENPF (centromere protein F)
- COL4A2 (collagen type IV alpha 2 chain)
- ENPP2 (ectonucleotide pyrophosphatase/phosphodiesterase 2)
- GPSM2 (G protein signaling modulator 2)
- GSTA1 (glutathione S-transferase alpha 1)
- GULP1 (GULP PTB domain containing engulfment adaptor 1)
- HIRA (histone cell cycle regulator)
- HPGD (15-hydroxyprostaglandin dehydrogenase)
- IGF2BP3 (insulin like growth factor 2 mRNA binding protein 3)
- IGFBP7 (insulin like growth factor binding protein 7)
- IGKV1-5 (immunoglobulin kappa variable 1-5)
- IGLL3P (immunoglobulin lambda like polypeptide 3, pseudogene)
- ITGA6 (integrin subunit alpha 6)
- KIF20A (kinesin family member 20A)
- KPNA2 (karyopherin subunit alpha 2)
- MBNL1 (muscleblind like splicing regulator 1)
- MECOM (MDS1 and EVI1 complex locus)
- MPZL2 (myelin protein zero like 2)
- NES (nestin)
- NTS (neurotensin)
- PBK (PDZ binding kinase)
- PDAP1 (PDGFA associated protein 1)
- PFN2 (profilin 2)
- PLCB1 (phospholipase C beta 1)
- PLEKHA5 (pleckstrin homology domain containing A5)
- PLK1 (polo like kinase 1)
- PPARG (peroxisome proliferator activated receptor gamma)
- RHOBTB3 (Rho related BTB domain containing 3)
- TFPI (tissue factor pathway inhibitor)
- TOP2A (DNA topoisomerase II alpha)
- TPM4 (tropomyosin 4)
- TUBB (tubulin beta class I)
- VCAN (versican)
- ZMIZ1 (zinc finger MIZ-type containing 1)

Gene set: BRD-K08547377_-666_A375_6.0_h_10.0_um
